CPC006 JHUEM2 6H-BRD-K53903639-80.0
Homo sapiens, Enrichr library LINCS L1000 Chem Pert

Set type: genes differentially expressed after treatment with a drug or compound
Resource: https://clue.io/

Up-regulated or higher (149):
ATP6V0C, PRPF18, ENPP1, DNPH1, TADA3, ITPR1, MEST, CDC14B, HHLA1, ARMH3, HUS1, OGFRL1, RECK, FTSJ1, KNOP1, EIF2B3, ENDOU, BCAT2, TERF2IP, TBC1D1, DKFZP434A062, LEPR, KIAA0509, BRD3OS, CARD10,
FGA, FFAR2, B4GALT3, ITCH, C2, HTR3A, RAB11FIP2, CAPG, PCLAF, PRAMEF11, BTBD3, HLTF, EPAS1, EID1, KAZALD1, HLF, CHD5, AMPD2, BAX, PTPRF, BAIAP2, KRT85, ALPK1, GAR1, TAF4,
DCAF6, HESX1, SKIC2, TEAD3, FERMT2, GABBR1, PVALB, AAK1, CACNB1, ATP6V0E1, DPY19L2P2, LINC00472, CHL1, IQGAP1, ACOX1, BBIP1, ATP6V1E1, CD55, BEX4, HSPA1A, ATP2A2, ARHGAP33, APOA1, ALG12, CEP68,
CCDC81, TMEM230, WASHC3, ATXN1, CXCR1, CDK8, EFCAB11, ADAR, PVR, AOX1, PROS1, CCNA2, RHOG, IFT74, GZMK, L1CAM, BAIAP3, CLU, APLNR, AP1S1, IDH2, MIF, CPOX, CLCNKB, BIN3-IT1,
NR2E3, FAM53B, LIMCH1, FBXW10B, ACTB, APOE, H2BC8, GRIN1, INTS3, MTMR1, CD3E, CCL5, BTBD7, XK, IDH1, CLDN18, GADD45B, AMPD1, NR3C2, HADHA, SYNRG, GCLC, CD24, STX1A, INPP5B,
PCM1, APMAP, ENSA, GATM, HLA-DRA, NR1H2, KYAT3, IFT122, ATN1, ATXN2L, ABR, MIA2, NR3C1, TFPI, ADCY9, SUB1, ADSL, CCHCR1, PRDX6, IL1R1, DTX2, FUBP1, MTCL1, BCL6

Down-regulated or lower (34):
ACOX1, ADGRE5, B3GALT1, BAZ2A, BCL7A, CALY, CAPRIN2, CDK17, CDKN1A, CENPM, CLOCK, CNOT6, CR2, CRIPT, CRTC1, DCUN1D4, DDX23, DTNA, EAF2, EZH1, FPGS, GDI2, HAX1, HBB, HNRNPA3,
IDH2, IFNA2, LMF2, NCK2, NRIP1, PMAIP1, PTMA, RRP1B, URI1
